Organism: Homo sapiens
Source: Enrichr library LINCS L1000 Chem Pert
Set type: genes differentially expressed after treatment with a drug or compound
Resource: https://clue.io/

Up-regulated or higher (56):
ABCB6 AP2S1 APOE ARHGAP33 ARHGAP35 ATN1 ATP6V0C BMP7 CARMIL1 CCL19 CCND2 CDC40 CELF2 DOCK6 DYNC1LI2 EN1 EPS8 ESR1 ETAA1 FAM149B1 FPGS GYS1 HEBP1 HLTF HMBS
HNF4G HNRNPH2 IL6ST INO80B ITCH KCNJ12 KCNK5 KCNQ2 KRT31 KRT5 MAP7 MAPKBP1 MEST MMP1 NPBWR2 OR10J1 ORC1 OSBPL7 PGAM1 PLPBP PMP22 PRNP PRPF18 PSG3 PSORS1C2
RNF167 SNHG20 TALDO1 TANC2 TAPBPL UCP3

Down-regulated or lower (27):
- ABCF3 (ATP binding cassette subfamily F member 3)
- AGPAT1 (1-acylglycerol-3-phosphate O-acyltransferase 1)
- APBB2 (amyloid beta precursor protein binding family B member 2)
- ATP6V1D (ATPase H+ transporting V1 subunit D)
- BCL7A (BAF chromatin remodeling complex subunit BCL7A)
- BEX4 (brain expressed X-linked 4)
- C10orf95 (chromosome 10 open reading frame 95)
- CACNA1A (calcium voltage-gated channel subunit alpha1 A)
- CASKIN2 (CASK interacting protein 2)
- CD33 (CD33 molecule)
- CD4 (CD4 molecule)
- CDK1 (cyclin dependent kinase 1)
- CENPS (centromere protein S)
- DICER1 (dicer 1, ribonuclease III)
- DLEC1 (DLEC1 cilia and flagella associated protein)
- EXO5 (exonuclease 5)
- EYA2 (EYA transcriptional coactivator and phosphatase 2)
- FLJ42627 (uncharacterized LOC645644)
- FZD9 (frizzled class receptor 9)
- GOLGB1 (golgin B1)
- IGFBP1 (insulin like growth factor binding protein 1)
- IGFBP2 (insulin like growth factor binding protein 2)
- ITGB3BP (integrin subunit beta 3 binding protein)
- MYO10 (myosin X)
- PDIA6 (protein disulfide isomerase family A member 6)
- PPIG (peptidylprolyl isomerase G)
- TERF2IP (TERF2 interacting protein)

Set: CPC006 SW948 6H-ym-155-0.31
